Organism: Homo sapiens
Source: Enrichr library Proteomics Drug Atlas 2023
Set type: proteins whose abundance changes after treatment with a compound
Resource: https://www.nature.com/articles/s41587-022-01539-0

Up-regulated or higher (144):
ACSF2 ADAMTS7 AHNAK2 ALPK1 ANKRD36C APBB1 APOE ARID5B ARSG ARVCF ATF3 BAHCC1 BBS10 BCAM BORA CA8 CARHSP1 CD63 CDC25C CDKN1A CDKN1B CECR2 CEMIP CHKB CLGN
CLSTN3 CLU COL18A1 COQ5 COQ8A CPN1 CRYM CST3 CYP2S1 CYP51A1 DDB2 DEPTOR DES DPYSL2 ELF1 ELF3 ELOVL6 ERBB3 ERG28 F10 F5 FBXL20 FDFT1 FGFBP1 FGFR4
FN1 GALT GGT1 GM2A GRN GSN H6PD HMCN1 HMGCR HSD17B7 HSPG2 IDI1 IFIT1 IFNGR1 IL13RA1 IRF9 ITM2B ITM2C KDM5B LAMB2 LRP10 LSS LZTFL1 MAP1LC3B2 MDM2
MFGE8 MMAB MRC2 MSMO1 MSRB2 MVK NBR1 NCOA4 NDFIP1 NOTCH3 NR1D1 NR1D2 NR4A2 OLFM2 OPLAH OPTN P2RX4 PBXIP1 PCMTD1 PCMTD2 PCSK9 PDCD4 PGPEP1 PHLDA3 PLA2G6
PLCD1 PLEKHG1 PLSCR3 POFUT3 PRMT2 PSAP PTK2B RASAL1 RTN2 SAMD9 SAYSD1 SCD SDCBP SERINC5 SLC43A2 SLC44A2 SNCA SQLE STMN1 STMN2 SULT1A1 SULT1A3 SYTL1 TAX1BP1 TCF7
TDRKH TEP1 TFDP2 TM7SF2 TMEM135 TMT1A TNFRSF21 TP53 TP53I3 TPPP TRIM2 TRIM29 TSPAN3 UNC13D ZC3H6 ZC4H2 ZNF114 ZNF136 ZNF175

Down-regulated or lower (146):
ADAM19 AEN ALS2CL AMD1 ANKEF1 ANKRD10 ANKRD13B ANKRD52 ARMC7 ASAH1 ASPM ATAD2 ATAD2B AZGP1 B4GALNT1 BCAR3 BID BTG3 BUB1 CADPS CASP2 CCNA2 CCND3 CCNE1 CCNE2
CCNF CD320 CDC123 CDC20 CDC25A CDC6 CDC7 CDCA5 CEP72 CEP78 CFAP97 CLSPN CPA4 CUEDC2 DCLRE1A DDX24 DIAPH3 DNA2 DONSON DTL DUSP4 DUSP5 EIF2B4 EREG ERRFI1
ESCO2 EXO1 F3 FAM111B FAM177A1 FAM86B2 FBXO46 FBXO5 FGFRL1 FOSL1 FYTTD1 GCH1 GLRX2 GMDS GMNN GPATCH4 GPN3 GRPEL2 GSE1 HERPUD1 IER2 IVNS1ABP JUNB KBTBD8 KIF18B
KIF22 KLF4 LRR1 MCM10 MLPH MYBL2 NAV3 NBPF20 NET1 NKIRAS1 OBSL1 ODC1 ORC6 PABPC1 PCLAF PDSS1 PEX5 PHLDA2 PJA1 PKMYT1 PLAU PLAUR PPRC1 PROSER2 RAD18
RAD51 RBIS RPL23A RPL29 RPL37 RPS27A RRM2 SASS6 SATB2 SAXO6 SEMA7A SERPINC1 SIPA1L2 SKP2 SLBP SLC20A1 SLC25A28 SLC25A39 SLF1 SPRTN STC2 TADA2A TCF19 THAP4 TIMM8A
TNFRSF6B TNS4 TPGS1 TPRN TRAIP TRIM13 UBE2S UCK1 UCK2 UHMK1 UHRF1 USP37 VAV1 WDR76 ZCCHC2 ZFP36L1 ZFP36L2 ZNF507 ZNF91 ZRANB1 ZUP1

Gene set: Tozasertib
